Organism: Homo sapiens
Source: Enrichr library LINCS L1000 Chem Pert
Set type: genes differentially expressed after treatment with a drug or compound
Resource: https://clue.io/

Up-regulated or higher (24):
- DGCR11 (DiGeorge syndrome critical region gene 11)
- AMDHD2 (amidohydrolase domain containing 2)
- SMNDC1 (survival motor neuron domain containing 1)
- CENPS (centromere protein S)
- CDC42EP1 (CDC42 effector protein 1)
- GOLGA2 (golgin A2)
- PGM1 (phosphoglucomutase 1)
- ODAD2 (outer dynein arm docking complex subunit 2)
- KCND3 (potassium voltage-gated channel subfamily D member 3)
- CRISP1 (cysteine rich secretory protein 1)
- CACNG4 (calcium voltage-gated channel auxiliary subunit gamma 4)
- JPT2 (Jupiter microtubule associated homolog 2)
- AASS (aminoadipate-semialdehyde synthase)
- ADH5 (alcohol dehydrogenase 5 (class III), chi polypeptide)
- UTP14A (UTP14A small subunit processome component)
- CARMIL1 (capping protein regulator and myosin 1 linker 1)
- RAC2 (Rac family small GTPase 2)
- ERG (ETS transcription factor ERG)
- ADRA2B (adrenoceptor alpha 2B)
- NOTCH1 (notch receptor 1)
- GUF1 (GTP binding elongation factor GUF1)
- ART1 (ADP-ribosyltransferase 1)
- SYK (spleen associated tyrosine kinase)
- ADRA2A (adrenoceptor alpha 2A)

Down-regulated or lower (6):
- CBX8 (chromobox 8)
- ZNF813 (zinc finger protein 813)
- ATXN2L (ataxin 2 like)
- DSN1 (DSN1 component of MIS12 kinetochore complex)
- CD58 (CD58 molecule)
- PPP1R17 (protein phosphatase 1 regulatory subunit 17)

Set: CPC014 MCF7 6H-BRD-A26199074-10.0
